Organism: Homo sapiens
Source: Harmonizome dataset LINCS L1000 CMAP CRISPR Knockout Consensus Signatures
Set type: gene perturbation
Association: gene-gene associations by differential expression of gene A following perturbation of gene B
Measurement: gene expression by L1000 assay

Increased expression (249):
ADO, PLAAT3, BEX1, C3, ERBB3, S100A4, SPINK1, SPRED2, LGALS4, CNPY3, RGS5, TENT5A, RET, GNA11, PPP1R1A, PTGER3, SKIC2, HSPA1A, TFF3, PLOD2, ADCY1, TFF1, THBS4, TXLNA, MAGEA3,
CALCA, AKR1C2, ABCC3, VLDLR, MX1, LGALS3BP, DDX21, SLC20A1, SLC39A6, AKR1C3, HSPB8, LY6E, GAS1, IRS1, SOX11, TNC, FN1, AKR1C1, ASPH, SETBP1, XPO7, ZC3HAV1, SLIT2, NPY1R, GNAS,
FRS2, MATN2, ACADVL, PLCB3, MAOA, IPO13, EPB41L3, TCERG1, MYC, ACTG2, CA2, KCNN2, NKX2-2, CTPS1, GATA6, RNF128, ATP1B1, IFI44L, MXRA5, TNFRSF10B, GLA, SPRY4, SLC38A1, HNRNPA1, FIS1,
AKR1B10, SYNM, LAMB1, DNMT1, LRP8, PROCR, COL15A1, NEAT1, PDZK1, GOLGA8A, HOXC6, MBL2, CALCB, RNH1, GAREM1, DKFZP586I1420, BRD2, ME1, INSR, ACIN1, PITX1, CITED1, MCM2, RBPMS, MOCOS,
PPARG, YBX1, EIF4G3, GABRE, NBPF10, CTSL, TFF2, ADAMTSL3, SERPING1, LPP, ELP1, RGS16, TIMM22, TRIO, G0S2, ENTPD4, FBN2, ANXA10, FGB, AGAP1, PKD1P1, UCHL1, ENO2, DDX3X, TPP2,
GPX3, MAGEA12, TRIM44, AHNAK, ANKRD11, KIF5B, IGFBP5, MLXIP, CCNL2, STUB1, ABCC10, GRB14, HNRNPAB, PURA, RPS4Y1, MAPT, DHDDS, NNT, CX3CR1, TIMP4, DES, BCHE, GCNT3, CLSTN2, MVP,
IFIT1, MITF, PCDH9, NOTCH2NLA, KIF1A, CXCL8, LGR4, ARID1A, OGT, COPS7A, PYGL, SLC39A14, RPL10, EGR2, AMDHD2, CXCL9, STC1, SNHG14, NOLC1, HSD17B2, FAM13A, CD14, PFKP, TGFBR3, KLK11,
CDC20, CYP26B1, PLA2G2A, PLCB4, CHGB, CYBA, PRRG1, PAN2, CHD4, GPC3, SLC2A6, KANK2, CCDC88A, CTSZ, TCN1, CCR2, PPFIA1, PTP4A3, SNRNP70, NAV3, PCDH17, RBM25, SFRP1, YBX3, CRP,
NIBAN1, RBFOX2, ACSL1, PSCA, DDR2, MICAL1, REEP1, MPDZ, S100A10, STAT6, KCNK3, SLC35D1, ATP2A2, UBR2, MEIS1, CXCL10, RBPJ, CEBPB, SLC19A2, TSPAN8, TMEM176B, RUNX1T1, DDX17, TMEM255A, ST3GAL1,
ZBTB35, EML3, SUGP2, INPPL1, SHTN1, MAN2C1, MAPK6, ADIPOQ, PRC1, TXNRD1, ETV5, CDV3, JMJD6, PNN, FYN, AQP5, PXDN, TTC39A, AKT1, IL17B, MUC4, TNS3, RERE, RNPEP

Decreased expression (250):
HERPUD1, ALCAM, S100A7, LTF, JCHAIN, HSPB1, ID3, METRN, SLC5A6, CSTA, CEMIP, CRABP1, PDE4B, DKK1, NEDD9, CPA3, KRT5, GPM6B, FAM171A1, RHOB, MS4A1, FOLR1, SIRT3, DACH1, DKK3,
CHST15, SRGN, GALNT6, BTG3, BCL2A1, FEZ1, MSMO1, HS2ST1, C1orf115, CADM1, TCEAL9, SOCS2, TACSTD2, TYRP1, TUBB2A, DRC9, TARP, SCGB1D2, SLC15A2, CSGALNACT1, EAF2, ZNF652, NDP, PDP1, RCAN1,
IFITM1, IRF6, PPID, DNAJC15, MLF1, LAMP3, TUBA1A, FSCN1, DCXR, SPARC, PON2, F2R, MT1F, FRZB, RNF144A, RNASE6, TFDP2, AP3S1, CCDC85B, CYBRD1, RIPOR2, MPO, GALNT1, KYAT3, MAP2K6,
MME, CRELD2, MNAT1, SMURF2, RPS6KA2, IL1R1, PADI2, LCN2, ANXA1, TCTA, GARS1, PRR15L, ZNF430, PRPF4, PPP2R3C, CYP4B1, ACOX2, LYPD3, PKIG, GPM6A, GABRP, MRPL40, SLC39A8, MT1G, CLDN8,
SOSTDC1, CD59, MMP7, KLK5, DAXX, S100A9, WIF1, PLPBP, ADD3, MED6, CLDN3, CETN2, ALDH5A1, PEA15, ICAM2, MT1HL1, SRD5A1, DCUN1D4, TBX2, SLC16A1, CLDN10, EREG, STYXL1, H2AC8, NEBL,
GRB7, BNIP3L, TMEM50B, QPRT, CD48, PXMP4, KCNN4, TOX, PDLIM2, PLGRKT, ADIRF, IL2RG, BGN, HTRA1, FZD6, AQP9, NDNF, H2BC5, TMSB15A, PLIN2, QRSL1, SCGB2A1, RNF167, BMP4, CRADD,
IL10RB, TPM4, COMMD8, BDH2, CHI3L2, S100P, IFITM2, ZEB1, SKIC8, LTBP1, CST7, MXRA7, RNASE1, TEK, SERHL2, MT2A, RPS5, PITX3, ACP5, LAGE3, JADE3, GGH, ATP8A1, CYTIP, MERTK,
HPF1, LIMS1, MZB1, RPP40, CSRP3, NR2F1, MT1H, FKBP1B, SAT1, NUP37, EIF5A, SOX9, ADH5, POU2AF1, IFT46, KRCC1, TSPAN31, NLRP2, MAT2B, LXN, KRT14, ITGBL1, SPTSSA, BIK, DLK1,
GJA1, RRAGD, CEP70, ASF1A, ICAM3, SPINT2, ENTPD1, LSP1, HAT1, PTGES, MANF, APOBEC3B, RRAS2, TMEM106B, SULT1B1, SDF2L1, TXNDC9, CLIC5, MDFIC, SLC22A4, MT1X, RCN2, LGALS3, IDH2, TCEA1,
CALML5, PEG3, FABP7, PRIM1, SFN, SELL, PI3, ATOX1, TRMT2B, ANO3, HDHD3, CHMP1B, MCTP1, BASP1, CBR4, ID1, PPP1CB, RNF43, SLC26A2, PCSK1N, MSH2, WFDC1, RASSF2, KLK8, KCNJ2

Gene set: BSN
bassoon presynaptic cytomatrix protein. Neurotransmitters are released from a specific site in the axon terminal called the active zone, which is composed of synaptic vesicles and a meshwork of cytoskeleton underlying the plasma membrane. The protein encoded by this gene is thought to be a scaffolding protein involved in organizing the presynaptic cytoskeleton. The gene is expressed primarily in neurons in the brain. A similar gene product in rodents is concentrated in the active zone of axon terminals and tightly associated with cytoskeletal structures, and is essential for regulating neurotransmitter release from a subset of synapses. [provided by RefSeq, Jul 2008] (NCBI Entrez Gene Database, 8927)
Link: https://ncbi.nlm.nih.gov/gene/8927
